# MSP-SKBR3

Organism: Homo sapiens
Source: Enrichr library LINCS L1000 Ligand Perturbations
Set type: genes differentially expressed after treatment with a ligand
Resource: https://clue.io/

Up-regulated or higher (158):
FHL2, SRRM2, EFNB2, LCN2, BMP2, TRIB1, GAL, ZFP36L1, DNMBP, REG3A, IER2, CYTIP, OAT, CCND1, COL5A1, LRRC17, CEACAM5, SIK1, SLC7A11, PF4, ELK3, NR4A1, RRP12, TIPARP, PPOX,
KYNU, POSTN, KDM5B, TFF1, PHLDA2, DUOX2, KLF5, SRGN, SLC6A14, CDH17, PTHLH, TICAM1, SERPINB2, DFFA, IER3, LPAR6, APBB2, SCUBE2, ABL1, GBP1, BHLHE40, DUSP5, KIF13B, IRS2, EGR2,
HSPA6, S100P, MSMO1, PNN, FOSB, MAFF, NEAT1, BASP1, PPBP, UGCG, GPRC5A, CYTH1, BTG2, SLC4A1, CXCL8, FOS, KLF4, CAB39, TUBB6, KDM5D, GLRX, EPHA2, FOXO1, ID1, HOPX,
AREG, MGLL, RGS1, GEM, REG1A, MAN1C1, GDPD5, OSBPL10, LXN, PCDH9, PDE4D, NEDD4L, ZNF395, NR4A2, RAP1GAP, SLC20A1, ATG3, GATA3, SLC12A2, DNAJC12, ANKRD10, DNAJB1, EREG, CYP1B1, F3,
PLAU, CCNE1, PLIN3, KLF6, LIF, GALNT7, QSOX1, WNT5A, TGFBR2, ZFP36L2, WSB1, CREM, GABPB1, PROS1, PTP4A1, CHL1, PPP1R15A, TNPO1, AZGP1, ADGRG6, TCN1, IGF1R, ZBTB20, AVPI1, GDF15,
TUBB2A, MIR22HG, SMAD3, ALDH1A3, TBX2, SOX4, RGCC, CGA, ZFP36, TNFRSF10B, DUSP4, HBEGF, JARID2, EIF5A, STK17A, KRT17, MCL1, KAT2B, AKAP12, PTGS1, LDLR, CEMIP2, GAREM1, CD36, BAG3,
JUNB, ID3, SRPX2, PHLDA1, KRT20, SERPINB5, AXIN1, TMC5

Down-regulated or lower (163):
GALNT12, HOXC6, RCAN1, CD302, FOXG1, PDZK1, CNPY3, GSE1, TOP2A, BCL11A, PRKCB, ENPP2, LAMP2, ANXA4, TNFSF13, FGFR2, CPVL, ACSL1, CYCS, EIF5A, ANPEP, ELP1, CLDN3, SPARC, EMP2,
ZDHHC11, ADCY1, ID2, GLS, TMED2, CLU, CD40, TSPAN13, PLEKHM1, TYMS, BHLHE41, CXCL13, PEX11A, DEPP1, PCOLCE2, HLF, SLC5A6, TPP1, FYN, BEX1, SERPINA1, TMT1A, SMC1A, PAPSS2, ZNF185,
EMX2, PECAM1, TOM1L1, FHL1, IGLJ3, BAMBI, CD44, PSMB8, DNAJB6, IRAK3, ZNF467, LGR4, MAN1A1, ACOT7, NUSAP1, MAOA, COCH, TNS3, COMT, CRYAB, H2AC25, GHR, C1S, MATN2, SFRP1,
PBLD, GPNMB, NHERF1, NPY1R, PEG10, HMMR, RAD21, CFD, ADGRG2, SLC15A2, ENPP4, CCNA2, PPL, PPM1B, PDGFC, OLFM1, PENK, RAD23B, SEPHS2, TF, CRIP1, CSTA, PEBP1, DDAH1, PADI2,
ACOX1, MAGEH1, NPTX2, ITM2A, MEIS2, SLPI, GATM, PRC1, PERP, ATP2B4, RRAGD, PPP1CB, CKS1B, TSPYL5, GABRP, SULT1A1, EPHX1, PODXL, MPO, RASSF4, ELANE, MTSS1, MAOB, RAPGEF5, GCA,
RFC5, TSPAN7, HACD2, NT5E, ACTR2, PRAME, ALDH3A2, CXCL12, PIK3R1, TNIP1, CELSR2, LOC100505650, KRT19, ELF5, HCK, RRM2, PSPH, KRT15, SELENOP, NIBAN1, H2BC5, KCNMA1, KRT13, TIMM17B, C3,
TCF4, GJA1, NUPR1, FXYD6, WFDC2, ARF3, DPT, TSPAN4, RARRES2, NRN1, DHRS2, CES2, PRR15L
